Organism: Homo sapiens
Source: Enrichr library L1000 Kinase and GPCR Perturbations
Set type: genes differentially expressed after knockdown, knockout, mutation or overexpression of the named gene
Resource: https://clue.io/

Up-regulated or higher (300):
H2AC15, GPR137, ZNF205-AS1, BTBD7, LRTM1, MCFD2, APC2, OR2F2, TSKS, RXFP3, RAD21L1, MAPRE3, RAB40A, KIF25-AS1, SLC8A1, ZNF589, MTRF1, RS1, ANXA10, LOC100131298, XIAP, OCM2, MAPK8IP3, TSBP1, LOC647070,
IL23A, MMP27, PAX4, RSU1, AVPR1A, OR2H2, PSG11, PGK2, PRPS1L1, WDTC1, CD300C, HECW1, PMS2P4, HEXA-AS1, TEX12, PRDM9, CRISP1, PDE6B, IL36R, HUWE1, MTHFSD, NFKBIE, GPATCH4, PDYN, ZNF81,
ADAMTS6, CDADC1, KRTAP2-4, PCDHGB6, PCDHGC3, RPUSD2, TRMT9B, TRIM3, GREB1, AMELX, THPO, EDDM3A, FAM13C, IL1B, CYLC2, TCP11, PCGF3, CACNA1E, G6PC2, CA7, KCNJ13, DOHH, PRG3, GAS8-AS1, CTAGE1,
PACC1, CACNA1B, H3-4, CDKL5, PDE12, SIGLEC8, LMAN1L, ZIC4, KXD1, CRYBB2, SH3PXD2A, SCN11A, SLC1A6, HRH4, IFNA6, PRKN, EDA, ERICH1, NEUROG3, PSORS1C1, IL9R, KRTAP4-7, POGZ, HCRTR1, MSH4,
HR44, LHCGR, LOC100130741, XCR1, RGS12, CRLF2, RUSC2, TMOD2, ANGEL1, MPPED1, CPLANE2, MYLK3, RAI14, MYH15, OR7E87P, MC5R, CYLC1, PTPN14, NAG18, C22orf31, DYRK4, RASSF8, GRK4, PRLR, IGSF9B,
KCNA10, FCGR1A, ZFR2, IRAG2, IFT54, GHRH, ACSBG2, GPX5, MT4, HCG4B, S100A6, TGFB1, BTRC, TPH1, RGS19, CACNA1I, DOC2A, MAPK4, NRXN3, PRPF40A, CCL1, SLC2A4, AFDN, ROBO1, CPN2,
WRNIP1, RAB9BP1, PPBPP2, GNB3, HNRNPM, PKD2L2, OR11A1, SPAM1, RNF17, BPY2, PMFBP1, SPIN2A, PBOV1, PDZD7, PLSCR2, FAM204A, DHDDS, NSUN7, FSHR, RPL35, DLGAP2, SPACA1, POLL, ADRA1A, CRYBA4,
LTF, LRIG2, SMR3B, BTNL2, LATS1, CSRNP2, CPLX2, H4C7, VIM, TSSK2, LRRC36, PI4K2A, KRT3, QSOX1, NMBR, LOC92249, DOP1A, ZNF132, KLHL35, PDE7B, P2RX3, TCF20, LCOR, RBMXL2, KLK14,
SPATA1, OR10H2, CIAO3, CCR9, PCDH11X, FAM110D, C5AR2, SYT12, NPVF, SNAPC4, BPNT1, PRAMEF12, IL18BP, ST3GAL1, KIAA1654, ATP2B3, RANBP17, DRD3, H2AP, PLA2R1, SLC25A31, UBQLN3, GOLGA8H, DOCK5, GFM1,
PPP4R4, EEA1, COL19A1, FN3K, LY6G6E, CHEK2, POLRMT, GDNF, FUT5, MARK4, TEK, KIF17, HPS1, OR2F1, DKFZP434C153, HES2, LOC100093698, LOC51145, OR7C1, GRIN2B, TMEM40, LGI1, HTR7, GTPBP10, BAG5,
LOC100130354, VENTXP1, PPIAL4A, DDX23, NOVA2, URB1, JAK3, MYB, FOXD3, TNP2, SLC4A10, NFKB2, ACOXL, DYRK1B, SLC7A4, SLC30A4, CACNA1G, CRHR1, PVT1, TONSL, SMG1, H2BC11, OVOL1, NFKBIB, SPATA31F2P,
SCN9A, ITGB1, AMELY, LPAR2, ADAMTS12, SCRT1, OR1A2, H2AC16, VPS53, STAG3L1, EVI5, LRRC3, BTG4, CABP2, CLCN7, MC3R, HTR7P1, C3orf36, PDE4C, IMPG1, MIER2, SMIM7, SMR3A, SEC14L4, CLEC16A

Down-regulated or lower (300):
TAAR3P, NECTIN1, WDR83OS, DECR2, C19orf53, N4BP2L1, CENPB, ATP6V1D, SLC6A4, RAF1, MXD3, GMPPA, ORMDL2, KCNJ8, EXOG, KIAA0586, C8B, NME8, RABGGTB, AARS1, ANXA2, KRTAP5-9, WDR37, CDKAL1, TTC28,
OR1A1, PKN2, CEP76, NTRK3, CDK20, BRPF1, H2AX, UBE2N, HNRNPR, ING1, SCLY, ERMAP, ZNHIT2, PTN, SLC35F6, TMEM127, RPS4X, NBR1, LIN7B, NCAPH2, TAOK2, KNTC1, HNF1B, GGCX, RPL6,
INCENP, COASY, SUZ12, RPSA, SEMA3A, SEMA4A, RPS13, ST3GAL4, DDX28, SLC66A3, CHD9, NUP188, ZNF280A, TNPO2, NRG2, RPS15A, LOC100131532, PEX19, EIF4EBP1, USP7, GTSE1, HARS1, NENF, NRF1, TMCO1,
HSPA12A, KHNYN, ONECUT1, BIN3-IT1, KCNQ1, PIGN, PATZ1, OR10C1, TSNAX, FKBP2, PFN1, CDK2, PLEKHM2, AQP2, TIA1, PSME3, RPS24, RPL32, C14orf93, TUBA1B, TSC22D2, FAM66D, NAGA, STARD8, TYW1,
CCDC85B, CUL5, RPL7A, LGALS1, CT55, PRCP, POU6F1, CAVIN2, SKIC3, SRSF3, ADGRB1, CCDC9, SRSF2, C1QBP, GLE1, EPB41L2, GAPDH, KMT5A, POLDIP3, SLC5A2, CFL1, ARPP19, COG4, REEP5, SLC44A4,
TMEM97, CASR, CCNF, SEC61A2, KSR1, UBOX5, ANXA7, PFKFB4, CHAF1B, CDC42EP4, UBTF, ATP6V0D1, HOXA10, AUNIP, RNH1, TAF9B, MTNR1B, TINF2, RPL39, IGHD, SMC4, TXN2, FAU, IL19, PIN1,
DBNDD1, GTPBP1, YBX2, JADE2, SLC2A8, MOB4, TWF2, COA1, PPIA, KIFC3, MYO19, VDAC1, STAT5B, DIAPH1, CHAF1A, TFDP1, RPS6KA4, CSNK1E, LRRN3, ATP6V0A2, PRDM2, ZWINT, DCLRE1A, GMEB1, PRUNE1,
RCC1L, PITPNA, SLC16A8, HEATR3, MRPS16, KHDRBS1, SPTBN4, OXT, CNOT1, MKRN2, UQCRQ, ESPL1, GJB3, RPS21, RNF14, LGALS13, INTS3, XPA, WSCD2, SCARB1, SAR1A, BUB1, CORO1C, FAM86C1P, CPS1-IT1,
NDUFA9, LPO, FEV, NALF2, EYA3, DPAGT1, HEATR1, IL21R, OR7A17, ENSA, RPS15, GUCA1B, SRSF7, GNAS, TMEM109, RPL30, NFX1, VWA8, TMEM50A, MTMR4, RPS19, PHKB, PRPH, NEUROD6, LOC100506162,
KCNK7, BCAS3, DRG1, JMJD6, NOL12, PYCR3, ADAMTSL4, C2CD5, DNAJC9, RPS10, RABL3, UNC93B1, B3GNT1, APEX1, PAK4, RPS23, AGO1, SSBP1, RPL36AL, ARIH2, MPP3, ATAD5, UBE2NL, OSGEPL1, ST3GAL2,
SERPINH1, PPP2R1B, WDCP, RPA1, DNM1, P4HA2, ST6GALNAC4, PDS5A, PLEKHH3, PIGC, SLC35B1, KLHL22, DHX15, GRK2, RPS6, H2BC13, AKR7A2, KAZALD1, ITGAE, PCIF1, TUFM, APBB3, PEX3, ZNF747, HIPK3,
MFAP3, KAT8, IFIT5, LSM12, POLR2K, TRIM62, MCM3AP-AS1, ABI2, TOP3A, ZNF410, SYNGR3, APBA1, UBE2D2, PAICS, HLCS, FRMD8, SNTB2, EIF4EBP2, CDC27, GOT2, EEF1G, LRRC8E, YME1L1, FAM168A, MIR600HG

Set: CSNK1E knockdown 96h A375
